CPC019 MCF7 24H-BRD-K04695623-10.0
Homo sapiens, Enrichr library LINCS L1000 Chem Pert

Set type: genes differentially expressed after treatment with a drug or compound
Resource: https://clue.io/

Up-regulated or higher (47):
- KCTD14 (potassium channel tetramerization domain containing 14)
- ACTL7A (actin like 7A)
- KCNK5 (potassium two pore domain channel subfamily K member 5)
- L1CAM (L1 cell adhesion molecule)
- NR0B2 (nuclear receptor subfamily 0 group B member 2)
- TAPBPL (TAP binding protein like)
- ADA (adenosine deaminase)
- PLCE1 (phospholipase C epsilon 1)
- ZSWIM8 (zinc finger SWIM-type containing 8)
- RABEPK (Rab9 effector protein with kelch motifs)
- SHTN1 (shootin 1)
- ADH5 (alcohol dehydrogenase 5 (class III), chi polypeptide)
- ITGB4 (integrin subunit beta 4)
- MT1G (metallothionein 1G)
- LOX (lysyl oxidase)
- FAM50A (family with sequence similarity 50 member A)
- CBLL1 (Cbl proto-oncogene like 1)
- PNP (purine nucleoside phosphorylase)
- HSD17B11 (hydroxysteroid 17-beta dehydrogenase 11)
- LILRB3 (leukocyte immunoglobulin like receptor B3)
- PREPL (prolyl endopeptidase like)
- IL16 (interleukin 16)
- EPS15 (epidermal growth factor receptor pathway substrate 15)
- BHLHE40 (basic helix-loop-helix family member e40)
- SNCA (synuclein alpha)
- PPP2R5D (protein phosphatase 2 regulatory subunit B'delta)
- NR0B1 (nuclear receptor subfamily 0 group B member 1)
- USP14 (ubiquitin specific peptidase 14)
- PPFIBP2 (PPFIB scaffold protein 2)
- KDM4C (lysine demethylase 4C)
- IDUA (alpha-L-iduronidase)
- CDC14A (cell division cycle 14A)
- NPR2 (natriuretic peptide receptor 2)
- PROS1 (protein S)
- INVS (inversin)
- RNF34 (ring finger protein 34)
- ITGA2B (integrin subunit alpha 2b)
- SRCAP (Snf2 related CREBBP activator protein)
- PPIA (peptidylprolyl isomerase A)
- ITGA5 (integrin subunit alpha 5)
- LMO4 (LIM domain only 4)
- PIN1P1 (peptidylprolyl cis/trans isomerase, NIMA-interacting 1 pseudogene 1)
- CEP76 (centrosomal protein 76)
- CPD (carboxypeptidase D)
- ASRGL1 (asparaginase and isoaspartyl peptidase 1)
- PIGF (phosphatidylinositol glycan anchor biosynthesis class F)
- FOXM1 (forkhead box M1)

Down-regulated or lower (80):
- ADAM5 (ADAM metallopeptidase domain 5 (pseudogene))
- FXYD3 (FXYD domain containing ion transport regulator 3)
- OXCT1 (3-oxoacid CoA-transferase 1)
- HLTF (helicase like transcription factor)
- CNOT4 (CCR4-NOT transcription complex subunit 4)
- TFDP1 (transcription factor Dp-1)
- GNAS (GNAS complex locus)
- EIF4G1 (eukaryotic translation initiation factor 4 gamma 1)
- ASMT (acetylserotonin O-methyltransferase)
- DAXX (death domain associated protein)
- MIF (macrophage migration inhibitory factor)
- CASP3 (caspase 3)
- ANKRD36BP2 (ankyrin repeat domain 36B pseudogene 2)
- ZZEF1 (zinc finger ZZ-type and EF-hand domain containing 1)
- ARHGEF40 (Rho guanine nucleotide exchange factor 40)
- INPP1 (inositol polyphosphate-1-phosphatase)
- ESRRA (estrogen related receptor alpha)
- COASY (Coenzyme A synthase)
- FAM215A (family with sequence similarity 215 member A)
- C2CD2 (C2 calcium dependent domain containing 2)
- ASB1 (ankyrin repeat and SOCS box containing 1)
- GMIP (GEM interacting protein)
- CREBL2 (cAMP responsive element binding protein like 2)
- CDK16 (cyclin dependent kinase 16)
- MYL9 (myosin light chain 9)
- ZC2HC1C (zinc finger C2HC-type containing 1C)
- DUSP3 (dual specificity phosphatase 3)
- BEND5 (BEN domain containing 5)
- HNRNPH2 (heterogeneous nuclear ribonucleoprotein H2)
- HLF (HLF transcription factor, PAR bZIP family member)
- STAT5B (signal transducer and activator of transcription 5B)
- CNTLN (centlein)
- CBFA2T2 (CBFA2/RUNX1 partner transcriptional co-repressor 2)
- HMBS (hydroxymethylbilane synthase)
- KARS1 (lysyl-tRNA synthetase 1)
- HAMP (hepcidin antimicrobial peptide)
- ANKRA2 (ankyrin repeat family A member 2)
- LAGE3 (L antigen family member 3)
- ARMC8 (armadillo repeat containing 8)
- DCAKD (dephospho-CoA kinase domain containing)
- TIMM17B (translocase of inner mitochondrial membrane 17B)
- CD47 (CD47 molecule)
- CD86 (CD86 molecule)
- FAM184A (family with sequence similarity 184 member A)
- CADM4 (cell adhesion molecule 4)
- PRB1 (proline rich protein BstNI subfamily 1)
- B4GALT7 (beta-1,4-galactosyltransferase 7)
- CES3 (carboxylesterase 3)
- ALAD (aminolevulinate dehydratase)
- SLC25A16 (solute carrier family 25 member 16)
- FBRS (fibrosin)
- CTSD (cathepsin D)
- CHRNG (cholinergic receptor nicotinic gamma subunit)
- ETS2 (ETS proto-oncogene 2, transcription factor)
- MNAT1 (MNAT1 component of CDK activating kinase)
- CLDN9 (claudin 9)
- LSR (lipolysis stimulated lipoprotein receptor)
- ATP6V1D (ATPase H+ transporting V1 subunit D)
- BCLAF1 (BCL2 associated transcription factor 1)
- AMPH (amphiphysin)
- ATP9A (ATPase phospholipid transporting 9A)
- CLCN7 (Cl-/H+ antiporter 7)
- CD84 (CD84 molecule)
- GFI1B (growth factor independent 1B transcriptional repressor)
- CST8 (cystatin 8)
- FBXW10B (F-box and WD repeat domain containing 10B)
- DEGS1 (delta 4-desaturase, sphingolipid 1)
- PIP4K2B (phosphatidylinositol-5-phosphate 4-kinase type 2 beta)
- DNAJC1 (DnaJ heat shock protein family (Hsp40) member C1)
- ARRB2 (arrestin beta 2)
- AURKA (aurora kinase A)
- BPI (bactericidal permeability increasing protein)
- ZSCAN12 (zinc finger and SCAN domain containing 12)
- DDX19A (DEAD-box helicase 19A)
- GML (glycosylphosphatidylinositol anchored molecule like)
- GNB3 (G protein subunit beta 3)
- RNMT (RNA guanine-7 methyltransferase)
- CYP2D6 (cytochrome P450 family 2 subfamily D member 6 (gene/pseudogene))
- PSME2 (proteasome activator subunit 2)
- DKC1 (dyskerin pseudouridine synthase 1)
